# ANTKMT

Organism: Homo sapiens
Source: CM4AI KOLF21J CRISPRi Gene Perturbation Atlas, Harmonizome

Up-regulated genes (192):
AADACL4, ABCB11, ABHD17C, ACKR1, ACOT4, ADAM20, ADAM7, ADGRE3, AFG2A, AGO3, AGXT2, ANKK1, ANKRD17, ANKRD33, ANXA3, APOA2, APOBEC3A, APOF, AQP7B, ATP4B, AURKA, BANF2, BPIFC, C19orf67, C1QTNF9,
C6orf15, C8G, CACNA1S, CD34, CD3D, CDH17, CFI, CHRDL1, CIMIP4, CLDN9, CLEC1A, CLEC9A, CNGB1, CNTNAP2, COXFA4L3, CRISPLD1, CRTAM, CST4, CT55, CYFIP2, CYP26B1, CYP3A43, DIRAS2, DKK2, DOCK3,
DTHD1, DUOX2, EPPIN, ERVV-2, ERVW-1, FAM131B, FAM25C, FCN3, FITM1, FKBP10, FNDC9, FOSB, FUT3, GAL3ST2, GALNT4, GFI1, GPR150, GPR55, GRIFIN, GRIN2C, H2AC1, H2BW2, HAPLN2, HBM, HP,
ICAM2, IL12RB1, IL2RA, IL5RA, IYD, KANK1, KCNC2, KCNV1, KHDRBS2, KNG1, KRABD3, KRT40, LCN1, LGALS14, LRBA, LUZP4, LY96, MAP1LC3C, MAS1, MC5R, MCM8, MFAP5, MRPL22, MS4A15, MYEOV,
MYF6, NAALAD2, NAF1, NBPF6, NECTIN4, NEUROD1, NKAIN3, NMUR1, NRGN, NXPH3, OLFML1, OR10AG1, OR51I2, OR6F1, OR6J1, OR9Q1, OTP, PAX2, PCYT2, PDE4D, PGR, PKP3, PLA1A, PLAAT4, PLVAP,
POTEJ, PRELID2, PRG2, PRR18, PRRX1, PRSS33, R3HCC1L, RAB33B, RAX, RBM25, RGS21, RNF151, SCGB1A1, SCRN2, SELPLG, SERINC4, SHOX2, SIX3, SLC12A3, SLC13A2, SLC26A4, SLC30A4, SLC35C1, SLC35G6, SLC39A12,
SLC8A2, SMC1A, SMIM45, SMOC2, SNX12, SOWAHB, SP9, SPEF2, SRPX, SST, ST6GALNAC1, SYCP1, TAF9B, TAS1R2, TAS2R13, TAS2R43, TAS2R50, TECTB, TMEM212, TMEM234, TMEM64, TMEM81, TMEM95, TMIGD3, TNFRSF13B,
TNIP3, TPST1, TREML1, TRIM50, TRIM77, TWIST1, TYR, UBE3D, USP17L7, VAV1, ZBTB18, ZC3H12D, ZDHHC23, ZMYND10, ZNF534, ZNF541, ZNF772
